BRD-K52373514
Homo sapiens, Harmonizome dataset LINCS L1000 CMAP Chemical Perturbation Consensus Signatures

Set type: small molecule perturbation
Association: gene-small molecule associations by differential expression of gene following small molecule perturbation
Measurement: gene expression by L1000 assay

Increased expression (5):
NFATC3 PSMD10 LAMP3 ATG4A TNS1

Decreased expression (15):
- VPS28 (VPS28 subunit of ESCRT-I)
- CCDC181 (coiled-coil domain containing 181)
- CNR1 (cannabinoid receptor 1)
- METRN (meteorin, glial cell differentiation regulator)
- PAGE1 (PAGE family member 1)
- PAX6 (paired box 6)
- BTBD3 (BTB domain containing 3)
- CTAG2 (cancer/testis antigen 2)
- CHMP3 (charged multivesicular body protein 3)
- CPA1 (carboxypeptidase A1)
- GNAS (GNAS complex locus)
- ZNF41 (zinc finger protein 41)
- ART3 (ADP-ribosyltransferase 3 (inactive))
- SAGE1 (sarcoma antigen 1)
- ATP8B3 (ATPase phospholipid transporting 8B3)
